Silenced gene: RASSF8
Species: Homo sapiens
Database: CM4AI KOLF21J CRISPRi Gene Perturbation Atlas, Harmonizome

Up-regulated genes (261):
TSHZ3, SET, SH3YL1, MEX3D, GNGT2, SLC26A8, CHRNA1, EPB42, SHISA8, ATG4A, HCRT, GPR33, LURAP1L, CHADL, CTBP1, STARD6, H2BC26, ACTG1, PRAM1, RBBP8NL, NME7, MAB21L1, DYRK2, TMEM45B, LPAR5,
ADAM7, ANGPTL3, RPS12, BHLHA15, ABHD16A, KCNRG, POF1B, SULT6B1, FOXR1, CHST5, CORO1B, VPS16, PRSS54, TRPM8, HLA-DMA, RUBCN, LAD1, DCT, CIB3, SAMD10, PRR4, PKP1, TNFRSF13B, SPINK9, H4C11,
LOC128125816, SLA, AASDHPPT, C5, SORBS3, ANKRD63, PATL1, MS4A14, NAT16, ERICH1, GP1BB, HHLA2, LRRC72, NHSL2, ADAM21, MAFA, CFAP43, RAB3GAP1, GOLGA6L4, TBATA, FLOT1, KCNH3, RBM24, PBOV1, TMEM179,
NF2, ECE1, SI, PER3, EPC1, LOC124903233, CMC1, MRPL39, PRR29, SLC16A13, CTBP2, SLC35G1, THEMIS, SHISA7, GSDMA, CD247, STAB2, FER1L6, SLC39A5, PGA3, KLHL34, SERPINB2, NPPC, SIGLEC5, TXNDC12,
ARSI, RIIAD1, RASGRF1, DBH, ZPLD1, TNFRSF1A, TIGD3, BEST3, MYO16, GPRC6A, KLF9, CST11, SFRP4, NME5, ENTPD2, SOX18, TPT1, SDSL, COL11A2, NCR3, NR5A1, EPCIP, TBX15, PIK3IP1, CYP3A4,
E2F5, ADGB, CALHM3, ALDH1A1, SLC22A7, RNF130, CPT1B, C17orf58, CCDC83, ERVV-2, CRHR1, SLC28A1, ABCB1, RP1, PLA1A, GCM2, PRKG2, LIPH, DEFB131B, ZGLP1, CNIH2, OPALIN, CYB5A, LRRC41, SSBP4,
ZFYVE1, GDF9, LRRC59, SAMD15, OAZ3, PTK6, KIN, ZNF236, SLC52A1, TMPRSS3, ANKRD62, XRN2, TXNIP, HMX2, ACTB, NRROS, HAPSTR2, THPO, ITGAM, HTR3B, PAPOLB, TMEM147, ALDH1A2, LY96, FKBP1C,
ZCCHC9, LTB4R, TDO2, CCDC154, MAIP1, TTC7A, TMSB4X, LRRK1, RAB5A, POPDC2, KLK11, SMARCA1, GNAT1, ERAS, C1orf105, SLC45A2, PSPN, HSD3B7, ARL14EPL, SPAM1, IL2RA, GAD1, ANGPT4, PLPPR2, CNGA4,
AGTPBP1, PTTG1IP, TMEM40, LRRIQ4, ECSIT, SMC4, CRIPTO, SH2D6, CD274, HPDL, SPTLC3, GABRA4, OSR2, FGR, MMP10, CA2, AGGF1, UAP1L1, BORCS7, SH2D7, DNAJC22, C5orf58, TTC16, ZNF843, KCNV1,
TOMM20, STRADB, NOXA1, CNR2, RGS4, CPSF6, CD34, GOLGA6L10, GNAT2, TXNRD3, ZNF728, DUXB, MRPL13, TAS2R19, FNDC11, DRC7, LRG1, BTBD16, SIM2, ZNF99, CDH17, TRIM59, C4orf50, NCCRP1, TMIGD3,
RGS6, EFEMP2, IL4I1, PXT1, ARHGAP8, TTC22, PNLDC1, GNG8, CEP20, GPAT3, AKR1B10
